CPC006 H1299 6H-pf 750-80.0
Homo sapiens, Enrichr library LINCS L1000 Chem Pert

Set type: genes differentially expressed after treatment with a drug or compound
Resource: https://clue.io/

Up-regulated or higher (89):
ADH5 AP1S1 APOA1 ARHGAP28 ATP6V0E1 BTN3A2 C1QA C6orf15 CCKAR CCL2 CDH3 CEP76 CEP97 CHD4 CPD CYP3A43 DDX31 DTNA DTX2 EDA ENOPH1 EPS15 FASTKD5 FKBP14 FLJ42627
FOXC2 FOXRED2 GRID2 HSD17B11 HTR5A HYAL4 IBTK ID4 IGF1R IGHM IL22RA1 IL27RA IL6ST IRS4 ISYNA1 ITGB5 JMJD7 JUN KAZN KDM5B KIAA0894 KIF22 LHX1 MACO1 MAPRE3
MATCAP2 NCR1 NPAS2 OGFRL1 PAX4 PHKA1 PLCE1 POLR2I PPCDC PPFIBP2 PPP2R5B PRR5 PTMA RENBP RGS9 RPAIN SEC63 SLC27A3 SLC5A6 SMC3 SNHG20 STUM SYNRG TBC1D1 TMEM132A
UBQLN2 UBR7 WASHC3 ZNF783 ZNF787 ZNF79 ZNHIT2 ZNHIT3 ZNHIT6 ZSWIM1 ZWILCH ZWINT ZXDB ZXDC

Down-regulated or lower (65):
- ACAT1 (acetyl-CoA acetyltransferase 1)
- ADAMTS9 (ADAM metallopeptidase with thrombospondin type 1 motif 9)
- ADGRE5 (adhesion G protein-coupled receptor E5)
- AMBN (ameloblastin)
- ANXA5 (annexin A5)
- ARF1 (ARF GTPase 1)
- ASGR1 (asialoglycoprotein receptor 1)
- ATP2B2 (ATPase plasma membrane Ca2+ transporting 2)
- BABAM2 (BRISC and BRCA1 A complex member 2)
- BCAN (brevican)
- BCAT1 (branched chain amino acid transaminase 1)
- BHLHE40 (basic helix-loop-helix family member e40)
- C5orf22 (chromosome 5 open reading frame 22)
- C6orf62 (chromosome 6 open reading frame 62)
- CAB39 (calcium binding protein 39)
- CALCB (calcitonin related polypeptide beta)
- CCDC25 (coiled-coil domain containing 25)
- CCND3 (cyclin D3)
- CD58 (CD58 molecule)
- CDC14B (cell division cycle 14B)
- CDK10 (cyclin dependent kinase 10)
- CDK6 (cyclin dependent kinase 6)
- CEP135 (centrosomal protein 135)
- CEP350 (centrosomal protein 350)
- CNOT6 (CCR4-NOT transcription complex subunit 6)
- CNPY2 (canopy FGF signaling regulator 2)
- CRIPT (CXXC repeat containing interactor of PDZ3 domain)
- DDX17 (DEAD-box helicase 17)
- DENR (density regulated re-initiation and release factor)
- DEPDC5 (DEP domain containing 5, GATOR1 subcomplex subunit)
- DNAJC9 (DnaJ heat shock protein family (Hsp40) member C9)
- DSN1 (DSN1 component of MIS12 kinetochore complex)
- DUSP3 (dual specificity phosphatase 3)
- EAF2 (ELL associated factor 2)
- ECEL1 (endothelin converting enzyme like 1)
- EED (embryonic ectoderm development)
- EIF4EBP1 (eukaryotic translation initiation factor 4E binding protein 1)
- EML3 (EMAP like 3)
- ESRRA (estrogen related receptor alpha)
- ESS2 (ess-2 spliceosome associated protein)
- EVL (Enah/Vasp-like)
- FAM13A (family with sequence similarity 13 member A)
- FKBP4 (FKBP prolyl isomerase 4)
- GATA3 (GATA binding protein 3)
- H2AC11 (H2A clustered histone 11)
- HERC6 (HECT and RLD domain containing E3 ubiquitin protein ligase family member 6)
- HFE (homeostatic iron regulator)
- HMBS (hydroxymethylbilane synthase)
- HPCAL4 (hippocalcin like 4)
- LRRC15 (leucine rich repeat containing 15)
- MELK (maternal embryonic leucine zipper kinase)
- PCM1 (pericentriolar material 1)
- PPIG (peptidylprolyl isomerase G)
- RAB31 (RAB31, member RAS oncogene family)
- RAD50 (RAD50 double strand break repair protein)
- RPN1 (ribophorin I)
- SLC25A16 (solute carrier family 25 member 16)
- SPX (spexin hormone)
- TNFRSF4 (TNF receptor superfamily member 4)
- TOR1A (torsin family 1 member A)
- TRIB1 (tribbles pseudokinase 1)
- TUBB6 (tubulin beta 6 class V)
- ZMIZ1 (zinc finger MIZ-type containing 1)
- ZNF586 (zinc finger protein 586)
- ZNF862 (zinc finger protein 862)
